Gene list: BRD-K20285085_fostamatinib_MDAMB231_3_h_3.33_um
Species: Homo sapiens
Database: Harmonizome dataset LINCS L1000 CMAP Signatures of Differentially Expressed Genes for Small Molecules
Set type: small molecule perturbation
Association: gene-small molecule associations by differential expression of gene following small molecule perturbation
Measurement: gene expression by L1000 assay

Increased expression (16):
- 1060P11.3
- BST2 (bone marrow stromal cell antigen 2)
- CGA (glycoprotein hormones, alpha polypeptide)
- DDIT4 (DNA damage inducible transcript 4)
- DUSP4 (dual specificity phosphatase 4)
- FBXO11 (F-box protein 11)
- GARS1 (glycyl-tRNA synthetase 1)
- IFI30 (IFI30 lysosomal thiol reductase)
- IGFBP5 (insulin like growth factor binding protein 5)
- ISYNA1 (inositol-3-phosphate synthase 1)
- NFIL3 (nuclear factor, interleukin 3 regulated)
- NFKBIA (NFKB inhibitor alpha)
- PTGS1 (prostaglandin-endoperoxide synthase 1)
- PTGS2 (prostaglandin-endoperoxide synthase 2)
- S100P (S100 calcium binding protein P)
- VCAN (versican)

Decreased expression (43):
- CCN2 (cellular communication network factor 2)
- CRYAB (crystallin alpha B)
- IL32 (interleukin 32)
- ANOS1 (anosmin 1)
- JUN (Jun proto-oncogene, AP-1 transcription factor subunit)
- MMP7 (matrix metallopeptidase 7)
- LTF (lactotransferrin)
- CCN1 (cellular communication network factor 1)
- MYC (MYC proto-oncogene, bHLH transcription factor)
- EDNRB (endothelin receptor type B)
- HOXA10 (homeobox A10)
- NEBL (nebulette)
- GUCY1A1 (guanylate cyclase 1 soluble subunit alpha 1)
- CHIC2 (cysteine rich hydrophobic domain 2)
- RND3 (Rho family GTPase 3)
- WASHC4 (WASH complex subunit 4)
- ELK3 (ETS transcription factor ELK3)
- CHI3L2 (chitinase 3 like 2)
- SOX9 (SRY-box transcription factor 9)
- SFN (stratifin)
- PDLIM5 (PDZ and LIM domain 5)
- TUBB2B (tubulin beta 2B class IIb)
- GPM6B (glycoprotein M6B)
- DLC1 (DLC1 Rho GTPase activating protein)
- RUBCNL (rubicon like autophagy enhancer)
- IGF1 (insulin like growth factor 1)
- CRABP1 (cellular retinoic acid binding protein 1)
- MSMO1 (methylsterol monooxygenase 1)
- ADRB2 (adrenoceptor beta 2)
- ETS1 (ETS proto-oncogene 1, transcription factor)
- PTGDS (prostaglandin D2 synthase)
- DOCK4 (dedicator of cytokinesis 4)
- MYBL1 (MYB proto-oncogene like 1)
- TBX2 (T-box transcription factor 2)
- PAWR (pro-apoptotic WT1 regulator)
- SERINC5 (serine incorporator 5)
- ADO (2-aminoethanethiol dioxygenase)
- MEIS1 (Meis homeobox 1)
- FOSL1 (FOS like 1, AP-1 transcription factor subunit)
- MME (membrane metalloendopeptidase)
- PRUNE2 (prune homolog 2 with BCH domain)
- PELI1 (pellino E3 ubiquitin protein ligase 1)
- CLIC5 (CLIC family member 5)
